Organism: Homo sapiens
Source: Enrichr library LINCS L1000 Chem Pert
Set type: genes differentially expressed after treatment with a drug or compound
Resource: https://clue.io/

Up-regulated or higher (64):
- CD163 (CD163 molecule)
- RFC5 (replication factor C subunit 5)
- IL12A (interleukin 12A)
- ENDOU (endonuclease, poly(U) specific)
- RAD50 (RAD50 double strand break repair protein)
- ZNF451 (zinc finger protein 451)
- TAX1BP1 (Tax1 binding protein 1)
- PSMB5 (proteasome 20S subunit beta 5)
- FRZB (frizzled related protein)
- BCKDHB (branched chain keto acid dehydrogenase E1 subunit beta)
- LMX1B (LIM homeobox transcription factor 1 beta)
- STMN1 (stathmin 1)
- COPS8 (COP9 signalosome subunit 8)
- CDH3 (cadherin 3)
- QKI (QKI, KH domain containing RNA binding)
- CYP4A11 (cytochrome P450 family 4 subfamily A member 11)
- ITGA4 (integrin subunit alpha 4)
- CLCN7 (Cl-/H+ antiporter 7)
- TCP10L3 (t-complex 10 like 3 (pseudogene))
- SOX11 (SRY-box transcription factor 11)
- KCND2 (potassium voltage-gated channel subfamily D member 2)
- CACNB2 (calcium voltage-gated channel auxiliary subunit beta 2)
- SYNRG (synergin gamma)
- KBTBD2 (kelch repeat and BTB domain containing 2)
- TAF1A (TATA-box binding protein associated factor, RNA polymerase I subunit A)
- MARS1 (methionyl-tRNA synthetase 1)
- PRAF2 (PRA1 domain family member 2)
- RPA1 (replication protein A1)
- ATP6V1A (ATPase H+ transporting V1 subunit A)
- TADA3 (transcriptional adaptor 3)
- PSG3 (pregnancy specific beta-1-glycoprotein 3)
- NPEPL1 (aminopeptidase like 1)
- AKAP13 (A-kinase anchoring protein 13)
- BDH2 (3-hydroxybutyrate dehydrogenase 2)
- NPAS2 (neuronal PAS domain protein 2)
- ANKRD27 (ankyrin repeat domain 27)
- LRFN4 (leucine rich repeat and fibronectin type III domain containing 4)
- DCAF11 (DDB1 and CUL4 associated factor 11)
- GDF10 (growth differentiation factor 10)
- CCHCR1 (coiled-coil alpha-helical rod protein 1)
- LAMA2 (laminin subunit alpha 2)
- MAGI2 (membrane associated guanylate kinase, WW and PDZ domain containing 2)
- DYRK1B (dual specificity tyrosine phosphorylation regulated kinase 1B)
- DLEC1 (DLEC1 cilia and flagella associated protein)
- GCLC (glutamate-cysteine ligase catalytic subunit)
- MRPS16 (mitochondrial ribosomal protein S16)
- DOCK10 (dedicator of cytokinesis 10)
- DPT (dermatopontin)
- COPS7B (COP9 signalosome subunit 7B)
- INO80B (INO80 complex subunit B)
- NPM1 (nucleophosmin 1)
- TATDN2 (TatD DNase domain containing 2)
- FZR1 (fizzy and cell division cycle 20 related 1)
- BACE2 (beta-secretase 2)
- PKLR (pyruvate kinase L/R)
- P4HA2 (prolyl 4-hydroxylase subunit alpha 2)
- PPP2R5D (protein phosphatase 2 regulatory subunit B'delta)
- RREB1 (ras responsive element binding protein 1)
- LSM14A (LSM14A mRNA processing body assembly factor)
- REEP4 (receptor accessory protein 4)
- PSG1 (pregnancy specific beta-1-glycoprotein 1)
- BTF3P11 (basic transcription factor 3 pseudogene 11)
- LIN7A (lin-7 cell polarity scaffold A)
- PSMB10 (proteasome 20S subunit beta 10)

Down-regulated or lower (59):
- AAK1 (AP2 associated kinase 1)
- ABCC3 (ATP binding cassette subfamily C member 3)
- ABHD2 (abhydrolase domain containing 2, acylglycerol lipase)
- ACO2 (aconitase 2)
- ACTL8 (actin like 8)
- ADGRB1 (adhesion G protein-coupled receptor B1)
- APBB2 (amyloid beta precursor protein binding family B member 2)
- APEH (acylaminoacyl-peptide hydrolase)
- ARMC9 (armadillo repeat containing 9)
- ART3 (ADP-ribosyltransferase 3 (inactive))
- ATXN7L1 (ataxin 7 like 1)
- B3GALT1 (beta-1,3-galactosyltransferase 1)
- BAHD1 (bromo adjacent homology domain containing 1)
- BBLN (bublin coiled coil protein)
- BLK (BLK proto-oncogene, Src family tyrosine kinase)
- BNIP3 (BCL2 interacting protein 3)
- BRF2 (BRF2 general transcription factor IIIB subunit)
- CAMSAP1 (calmodulin regulated spectrin associated protein 1)
- CAPN6 (calpain 6)
- CASKIN2 (CASK interacting protein 2)
- CCDC92 (coiled-coil domain containing 92)
- CCNC (cyclin C)
- CEACAM5 (CEA cell adhesion molecule 5)
- CHML (CHM like Rab escort protein)
- CIB2 (calcium and integrin binding family member 2)
- CLN8 (CLN8 transmembrane ER and ERGIC protein)
- COL4A3 (collagen type IV alpha 3 chain)
- CRB1 (crumbs cell polarity complex component 1)
- DCTN5 (dynactin subunit 5)
- DENR (density regulated re-initiation and release factor)
- DIAPH2-AS1 (DIAPH2 antisense RNA 1)
- DNTTIP2 (deoxynucleotidyltransferase terminal interacting protein 2)
- DPYSL3 (dihydropyrimidinase like 3)
- EDA (ectodysplasin A)
- EIF4B (eukaryotic translation initiation factor 4B)
- EPS8L2 (EPS8 signaling adaptor L2)
- ERBIN (erbb2 interacting protein)
- ERG (ETS transcription factor ERG)
- GAS2 (growth arrest specific 2)
- GNA11 (G protein subunit alpha 11)
- GRIP2 (glutamate receptor interacting protein 2)
- HHEX (hematopoietically expressed homeobox)
- KAZN (kazrin, periplakin interacting protein)
- MSH6 (mutS homolog 6)
- MYL9 (myosin light chain 9)
- NOLC1 (nucleolar and coiled-body phosphoprotein 1)
- PGM1 (phosphoglucomutase 1)
- PLSCR1 (phospholipid scramblase 1)
- PMAIP1 (phorbol-12-myristate-13-acetate-induced protein 1)
- PRR5 (proline rich 5)
- SGF29 (SAGA complex associated factor 29)
- SHB (SH2 domain containing adaptor protein B)
- SLC1A4 (solute carrier family 1 member 4)
- SLC35F2 (solute carrier family 35 member F2)
- SNHG20 (small nucleolar RNA host gene 20)
- STX1A (syntaxin 1A)
- TP53BP2 (tumor protein p53 binding protein 2)
- TXLNA (taxilin alpha)
- ZNF91 (zinc finger protein 91)

Set: CPC019 A549 24H-BRD-K38340366-10.0
